# chlorhexidine

Organism: Homo sapiens
Source: Harmonizome dataset LINCS L1000 CMAP Chemical Perturbation Consensus Signatures
Set type: small molecule perturbation
Association: gene-small molecule associations by differential expression of gene following small molecule perturbation
Measurement: gene expression by L1000 assay

A bisbiguanide compound with a structure consisting of two (p-chlorophenyl)guanide units linked by a hexamethylene bridge. (Chemical Entities of Biological Interest Ontology, CHEBI_3614)

Increased expression (1):
- MTHFD2 (methylenetetrahydrofolate dehydrogenase (NADP+ dependent) 2, methenyltetrahydrofolate cyclohydrolase)
